# CPC004 HA1E 24H-benzoxiquine-10.0

Organism: Homo sapiens
Source: Enrichr library LINCS L1000 Chem Pert
Set type: genes differentially expressed after treatment with a drug or compound
Resource: https://clue.io/

Up-regulated or higher (24):
ABAT, ABCA1, ADCY9, AKAP13, APOE, BCL6, CAPG, CDC14A, CLTB, CRB1, CRY2, CUL9, CYP2E1, ENDOU, HBB, HHLA1, ITCH, ITGB2, ITGB3, LDLRAP1, PPIA, RAB3GAP2, ZNF821, ZNF83

Down-regulated or lower (42):
NPM1, FGFR1, POU3F2, ZSCAN16, POLR1HASP, MICALL1, PRY, ABCA5, ZYX, EP400, EHMT1, EI24, ACAA2, NUCB1, PLEKHH3, ZZEF1, ASPH, ZNF839, TAF1A, EDA, CEP85, ZSCAN12, ZNRF4, P4HA2, RAD50,
ODR4, APOE, ITPR1, ZNF84, CCND2, CCKAR, CRBN, RECK, ARHGAP11A, DYNLT3, FAM149B1, CCL5, ABCA6, H2BC4, NAXD, GAPDH, FGA
